Set: Pexidartinib (hydrochloride)_SW 900
Species: Homo sapiens
Database: Harmonizome dataset Tahoe Therapeutics Tahoe 100M Perturbation Atlas
Description: Pexidartinib (hydrochloride) perturbation in SW 900 cell line (Tahoe Therapeutics)
Set type: drug perturbation
Association: gene-drug perturbation associations by differential expression of gene following drug perturbation
Measurement: gene expression by RNA-seq

Increased expression (100):
- GAPDH (glyceraldehyde-3-phosphate dehydrogenase)
- NAMPT (nicotinamide phosphoribosyltransferase)
- GBE1 (1,4-alpha-glucan branching enzyme 1)
- PTGS2 (prostaglandin-endoperoxide synthase 2)
- VIM (vimentin)
- CENPF (centromere protein F)
- NDRG1 (N-myc downstream regulated 1)
- PLOD2 (procollagen-lysine,2-oxoglutarate 5-dioxygenase 2)
- ASPH (aspartate beta-hydroxylase)
- TPR (translocated promoter region, nuclear basket protein)
- FTH1 (ferritin heavy chain 1)
- FNDC3B (fibronectin type III domain containing 3B)
- FN1 (fibronectin 1)
- DCBLD2 (discoidin, CUB and LCCL domain containing 2)
- MT2A (metallothionein 2A)
- HSP90AA1 (heat shock protein 90 alpha family class A member 1)
- EXT1 (exostosin glycosyltransferase 1)
- AHR (aryl hydrocarbon receptor)
- RPS12 (ribosomal protein S12)
- NPM1 (nucleophosmin 1)
- TXNIP (thioredoxin interacting protein)
- RACK1 (receptor for activated C kinase 1)
- YWHAZ (tyrosine 3-monooxygenase/tryptophan 5-monooxygenase activation protein zeta)
- TXNRD1 (thioredoxin reductase 1)
- OSMR (oncostatin M receptor)
- PRRC2C (proline rich coiled-coil 2C)
- ZNF292 (zinc finger protein 292)
- CD44 (CD44 molecule (IN blood group))
- HIF1A (hypoxia inducible factor 1 subunit alpha)
- EREG (epiregulin)
- PRELID2 (PRELI domain containing 2)
- MKI67 (marker of proliferation Ki-67)
- TAS2R14 (taste 2 receptor member 14)
- PABPC1 (poly(A) binding protein cytoplasmic 1)
- FLNA (filamin A)
- ERO1A (endoplasmic reticulum oxidoreductase 1 alpha)
- CXCL8 (C-X-C motif chemokine ligand 8)
- NRP1 (neuropilin 1)
- SPTBN1 (spectrin beta, non-erythrocytic 1)
- STAT1 (signal transducer and activator of transcription 1)
- ITGA2 (integrin subunit alpha 2)
- LDHA (lactate dehydrogenase A)
- DST (dystonin)
- HSP90AB1 (heat shock protein 90 alpha family class B member 1)
- PELO (pelota mRNA surveillance and ribosome rescue factor)
- TMEM156 (transmembrane protein 156)
- KTN1 (kinectin 1)
- ABCA1 (ATP binding cassette subfamily A member 1)
- CLTC (clathrin heavy chain)
- ETV6 (ETS variant transcription factor 6)
- HSPD1 (heat shock protein family D (Hsp60) member 1)
- FOXP1 (forkhead box P1)
- NPAS2 (neuronal PAS domain protein 2)
- PPFIBP1 (PPFIB scaffold protein 1)
- RNF213 (ring finger protein 213)
- RPS2 (ribosomal protein S2)
- RPL26 (ribosomal protein L26)
- ITGB1 (integrin subunit beta 1)
- KIF5B (kinesin family member 5B)
- CTNNB1 (catenin beta 1)
- ATXN1 (ataxin 1)
- RBPJ (recombination signal binding protein for immunoglobulin kappa J region)
- MBD5 (methyl-CpG binding domain protein 5)
- SMAD3 (SMAD family member 3)
- CEP350 (centrosomal protein 350)
- ELL2 (elongation factor for RNA polymerase II 2)
- MYH9 (myosin heavy chain 9)
- CAB39 (calcium binding protein 39)
- GOLGA4 (golgin A4)
- TFPI (tissue factor pathway inhibitor)
- SPRED1 (sprouty related EVH1 domain containing 1)
- TOP2A (DNA topoisomerase II alpha)
- HELZ (helicase with zinc finger)
- GLIS3 (GLIS family zinc finger 3)
- HUWE1 (HECT, UBA and WWE domain containing E3 ubiquitin protein ligase 1)
- MAP4K4 (mitogen-activated protein kinase kinase kinase kinase 4)
- SFXN1 (sideroflexin 1)
- MBNL1 (muscleblind like splicing regulator 1)
- PTK2 (protein tyrosine kinase 2)
- ARRDC3 (arrestin domain containing 3)
- SLTM (SAFB like transcription modulator)
- RB1CC1 (RB1 inducible coiled-coil 1)
- PHLDA1 (pleckstrin homology like domain family A member 1)
- SPAG9 (sperm associated antigen 9)
- TPI1 (triosephosphate isomerase 1)
- ETNK1 (ethanolamine kinase 1)
- WWTR1 (WW domain containing transcription regulator 1)
- ETV1 (ETS variant transcription factor 1)
- CANX (calnexin)
- BNIP3 (BCL2 interacting protein 3)
- EEF2 (eukaryotic translation elongation factor 2)
- TMF1 (TATA element modulatory factor 1)
- RPL7 (ribosomal protein L7)
- RBM39 (RNA binding motif protein 39)
- CSDE1 (cold shock domain containing E1)
- MGST1 (microsomal glutathione S-transferase 1)
- MAP1B (microtubule associated protein 1B)
- NAP1L1 (nucleosome assembly protein 1 like 1)
- RICTOR (RPTOR independent companion of MTOR complex 2)
- IFI16 (interferon gamma inducible protein 16)

Decreased expression (100):
- NRG1 (neuregulin 1)
- HMGA2 (high mobility group AT-hook 2)
- PTMA (prothymosin alpha)
- SLC5A3 (solute carrier family 5 member 3)
- MRPS6 (mitochondrial ribosomal protein S6)
- RABGEF1 (RAB guanine nucleotide exchange factor 1)
- INTS6 (integrator complex subunit 6)
- CADM1 (cell adhesion molecule 1)
- AKAP12 (A-kinase anchoring protein 12)
- ZFP36L1 (ZFP36 like 1 zinc finger CCCH-type)
- AEBP2 (AE binding protein 2)
- RAI14 (retinoic acid induced 14)
- TMSB10 (thymosin beta 10)
- AHNAK (AHNAK nucleoprotein)
- HSPA5 (heat shock protein family A (Hsp70) member 5)
- SERPINE2 (serpin family E member 2)
- TENM4 (teneurin transmembrane protein 4)
- ZSWIM6 (zinc finger SWIM-type containing 6)
- TMEM165 (transmembrane protein 165)
- TFPI2 (tissue factor pathway inhibitor 2)
- MTSS1 (MTSS I-BAR domain containing 1)
- CDK13 (cyclin dependent kinase 13)
- SOD2 (superoxide dismutase 2)
- SPDYA (speedy/RINGO cell cycle regulator family member A)
- SOX4 (SRY-box transcription factor 4)
- SEMA4A (semaphorin 4A)
- WSB1 (WD repeat and SOCS box containing 1)
- CLIC4 (CLIC family member 4)
- GRB10 (growth factor receptor bound protein 10)
- MCL1 (MCL1 apoptosis regulator, BCL2 family member)
- CLIP2 (CAP-Gly domain containing linker protein 2)
- IGFBP5 (insulin like growth factor binding protein 5)
- PCNX4 (pecanex 4)
- SFRP1 (secreted frizzled related protein 1)
- LRRC23 (leucine rich repeat containing 23)
- TSHZ2 (teashirt zinc finger homeobox 2)
- ABR (ABR activator of RhoGEF and GTPase)
- BICD1 (BICD cargo adaptor 1)
- MLPH (melanophilin)
- AHI1 (Abelson helper integration site 1)
- SLC35F3 (solute carrier family 35 member F3)
- TM4SF1 (transmembrane 4 L six family member 1)
- RPS6KC1 (ribosomal protein S6 kinase C1)
- CYP1B1 (cytochrome P450 family 1 subfamily B member 1)
- GNB1 (G protein subunit beta 1)
- MARK3 (microtubule affinity regulating kinase 3)
- SEMA5A (semaphorin 5A)
- SOX5 (SRY-box transcription factor 5)
- SCD (stearoyl-CoA desaturase)
- WASF2 (WASP family member 2)
- SERF2 (small EDRK-rich factor 2)
- DNAH5 (dynein axonemal heavy chain 5)
- CRK (CRK proto-oncogene, adaptor protein)
- IL6 (interleukin 6)
- EFCAB13 (EF-hand calcium binding domain 13)
- PALLD (palladin, cytoskeletal associated protein)
- NXN (nucleoredoxin)
- ZCCHC7 (zinc finger CCHC-type containing 7)
- HERC4 (HECT and RLD domain containing E3 ubiquitin protein ligase 4)
- AHRR (aryl hydrocarbon receptor repressor)
- RALY (RALY heterogeneous nuclear ribonucleoprotein)
- PLIN2 (perilipin 2)
- POU2F2 (POU class 2 homeobox 2)
- ACTG1 (actin gamma 1)
- FUS (FUS DNA/RNA binding protein)
- FBN1 (fibrillin 1)
- ERO1B (endoplasmic reticulum oxidoreductase 1 beta)
- AGO3 (argonaute RISC catalytic component 3)
- CAMK1D (calcium/calmodulin dependent protein kinase ID)
- UBN2 (ubinuclein 2)
- CTSD (cathepsin D)
- HLA-B (major histocompatibility complex, class I, B)
- SCFD2 (sec1 family domain containing 2)
- N4BP2L2 (NEDD4 binding protein 2 like 2)
- DGKH (diacylglycerol kinase eta)
- RAB1A (RAB1A, member RAS oncogene family)
- SLC38A2 (solute carrier family 38 member 2)
- ADIPOR2 (adiponectin receptor 2)
- WTAP (WT1 associated protein)
- S100A9 (S100 calcium binding protein A9)
- CHGB (chromogranin B)
- SETD5 (SET domain containing 5)
- BMERB1 (bMERB domain containing 1)
- HIP1 (huntingtin interacting protein 1)
- UBAP2 (ubiquitin associated protein 2)
- LY6E (lymphocyte antigen 6 family member E)
- CP (ceruloplasmin)
- TBCA (tubulin folding cofactor A)
- MCU (mitochondrial calcium uniporter)
- GPR75-ASB3 (GPR75-ASB3 readthrough)
- TCIM (transcriptional and immune response regulator)
- ZHX2 (zinc fingers and homeoboxes 2)
- NPAS1 (neuronal PAS domain protein 1)
- ITGB3 (integrin subunit beta 3)
- RPS25 (ribosomal protein S25)
- LAPTM4A (lysosomal protein transmembrane 4 alpha)
- ENO2 (enolase 2)
- QKI (QKI, KH domain containing RNA binding)
- CCSER1 (coiled-coil serine rich protein 1)
- TSLIG3A (tRNA splicing ligase complex subunit 3A)
